# Ibuprofen-263 mg/kg in Corn Oil-Rat-Liver-0.25d

Organism: Rattus norvegicus
Source: Enrichr library DrugMatrix
Set type: genes differentially expressed in rat or human cells and tissues after a compound
Resource: https://ntp.niehs.nih.gov/drugmatrix/

Up-regulated or higher (302):
A2m, Acaa2, Acox1, Acta2, Adtrp, Agt, Ahcy, Ak2, Akr1c14, Akt2, Amacr, Amigo3, Apcs, Apoa1, Apoa5, Arf4, Asic3, Aspg, Tat, Atp5mc1, Atp5mc3, Atp5pb, Atp6v1h, Babam2, Btg2,
C18h18orf32, C1h11orf58, C1qa, C1qb, C1qc, C3, C4bpa, C4bpb, Canx, Cbs, Ccdc86, Ccl6, Cd302, Cdkn1a, Cdo1, Cebpd, Cfi, Cfl1, Cks1b, Clec4f, Cltc, Col18a1, Col4a1, Comt, Copa,
Cox5a, Cox7b, Cp, Cpne8, Cpt2, Creld2, Crot, Ctss, Cxcl1, Cycs, Cyp2c22, Ddx1, Depp1, Dexi, Dnajb9, Dnajc3, Uox, Dohh, Dusp11, Dynll1, Eci3, Eef1b2, Eef1e1, Ehhadh, Lbp, Eif2s1,
Eif2s2, Eif3a, Eif3g, Eif4a1, Emc3, Enc1, Ephx2, Fam98a, Farsb, Fbl, Fbp1, Fetub, Fgb, Fh, Fmo3, Fmo5, Fndc3b, G3bp2, Gadd45a, Gar1, Gda, Gdf15, Gdi2, Ghdc, Gne,
Gnpnat1, Grpel1, Gspt1, Gsta2, Gtf2b, Gys2, Hacl1, Hadhb, Havcr1, Herpud1, Hmox1, Hnrnpf, Hp, Hsd17b6, Hspa13, Hspa5, Hspa8, Hspb8, Hspe1, Ibsp, Icam1, Il6r, Ilk, Immt, Ipo7,
Itih3, Itih4, Itpa, Jagn1, Katnbl1, Kcna2, Kdelr2, Kmt2b, Lage3, Lcn2, Ldha, Ldhal1, LOC100912041, Lrg1, Lsm5, Lurap1l, Manf, Mapk14, Mat1a, Mbl1, Mfsd2a, Mgat2, Mpnd, Mrpl17, Mrps5,
Mrps7, Myd88, Myh9, Ndufa5, Ndufb5, Nedd4, Nek6, Nherf1, Ninj1, Nop58, Npm1, Nptxr, Nsun2, Nudt4, Odc1, Orm1, P4hb, Pabir1, Pah, Pcbp1, Pck1, Pdia4, Pfkfb1, Phb2, Pigr,
Pip5k1c, Pitpnb, Plaa, Plac8, Plg, Plpp5, Plrg1, Pnpla2, Polg2, Ppcs, Ppp2ca, Prkar2a, Prxl2b, Psma2, Psma4, Psma5, Psma6, Psmb10, Psmb2, Psmb3, Psmc1, Psmc2, Psmc4, Psmc5, Psmd4,
Pttg1ip, Pum3, Pxmp4, Rab5if, Rab6a, Rai14, Raly, Ran, Rapgef4, Rarres2, Rbm25l1, Rcl1, Retreg1, Retsat, RGD1563521, Rpl10, Rpl10a, Rpl23, Rps10, Rps11, Rps15, Rps17, Rps19, Rps3a, Rps6,
Rraga, Rrbp1, Rrp7a, Rsl1d1, S100a9, Sars1, Scp2, Sec11a, Sec22b, Sec23b, Selenop, Sephs2, Serp1, Serpina10, Serpina11, Serpina3c, Serpina3m, Serpina3n, Serping1, Serpini2, Shmt2, Slc16a1, Slc25a20, Slc25a3, Slc27a2,
Slc38a2, Slc6a13, Smad5, Smim14, Sod2, Spcs3, Spon2, Srd5a1, Srm, Srsf11, Ssr2, Stap2, Stat3, Stx18, SULT1C1, Tacr1, Tcp1, Tfg, Tfrc, Timm10, Timm13, Timm17a, Timm8a1, Tln2, Tm4sf4,
Tmed2, Tmed7, Tmed9, Tmem248, Tnfrsf1a, Tnfrsf9, Tram1, Trir, Trnt1, Tsku, Tubb4b, Txn1, Txndc12, Tyrobp, Ube2b, Ube2g2, Uqcrh, Urah, Uso1, Vmp1, Vps51, Vtn, Yars1, Zeb1, Zfp189,
Zfp354a

Down-regulated or lower (298):
Kat2b, Abcb6, Rmnd5a, Vegfa, Nfib, Fabp1, Cebpa, Fcgrt, RGD1565157, Nr1i2, Nipsnap3a, Slc22a18, Fmo1, Tmem50a, Arhgef19, Ethe1, Mgst1, Bckdhb, Msl2, Proc, Popdc2, Laptm4b, Clpx, Lhpp, Acox2,
LOC100125365, Ppa1, Dio1, Wbp1l, Prph, Baat, Cdip1, Apoc1, Hmgcs1, Nupr1, Stt3b, Atp5f1c, Rnls, Gstm1, Gsta3, LOC120101643, Gc, Sigmar1, Qprt, Slco2b1, Mgat4b, Prpsap2, Lias, Atosa, Slc22a1, Fads2,
Tst, Ugp2, Grhpr, Yipf1, Aldh3a2, Hrg, Pemt, G6pc1, Ang, Cpt1a, Osbpl9, Aadat, Acsl1, Plin3, Apoa2, Coq10a, Khk, Serpind1, Tsc22d1, Gstt3, Diaph1, Naxd, Abcc6, Pts, Aldh6a1,
Gjb1, Cth, Slc37a4, Avpr1a, Nipsnap1, Mtarc2, Cyp8b1, Rcbtb2, Adhfe1, Dpp4, Tpt1, Tmem218, Acss2, Ca3, Ctsf, Etfb, Kank1, Creg1, Washc3, Auh, Rps8, Bsg, Aox1, Gclm, Sft2d2,
Pgcka1, Smpdl3a, Cyp2c6, Calm3, Nit1, Stmp1, Cpn1, Rbp1, Nr1h3, Ptgr1, Fads1, Rnf128, Selenow, Anp32a, Adi1, Ddc, Spp2, Swi5, Cyp1a2, Erlin1, Slc19a2, Slc10a1, Hsd3b7, Acly, Stbd1,
Hprt1, Mgmt, Gbe1, Rack1, Cyp51, Selenbp1, Copb2, Gucy1b2, Cnppd1, Nr1h4, Os9, Dram2, Tmem205, Echdc2, Insig2, Nfe2l2, Msrb1, Glul, HSD3B, Plpp3, Cyp7a1, Pnrc1, Gusb, Hadh, Fabp7,
Cideb, Bri3, Aadac, Ces1c, Adh4, Ugt2b15, Rpl6, Wfdc2, Sod1, Nit2, Rnf19a, Slc25a30, Pdia3, St3gal6, Acadm, Nme3, Stac3, Stradb, Tns1, As3mt, Prodh2, Pgap6, Decr1, Fbxo9, G0s2,
Maob, Nudt16l1, Adh1c, Hao2, Dnase1l3, Cyp2c11, Sc5d, F10, Cpb2, Cyp3a18, Mcee, Cyb5a, Dhrs1, Pmvk, Ca5a, Osgin1, Dus1l, Ppp1r3c, Pon1, Ftcd, Slc40a1, Nsdhl, Tmem150a, Asgr2, Glyatl2,
Arg1, Cyp2e1, Fth1, Dhrs3, Pyroxd2, Mrpl15, Hmga2, Oaf, Nlgn2, Cyp2a2, Pxmp2, Exosc4, Rnase4, LOC302085, Pgam1, Ubl3, Urod, Amfr, Tcea3, Gk, Hnrnpm, Abcb11, Lamp1, Abat, Cyp2f4,
Cxxc5, Akr7a3, Abhd14b, Tmbim6, Tmt1a, Gchfr, Apoe, Alb, Msmo1, Ccs, Sult1e1, Lipc, Haao, Alad, Ndel1, Psme4, Nt5e, Ankrd46, Dab2ip, Nrep, Enpp3, Cdh1, Sult2a1, Otc, Prkd3,
Ei24, Sult1a1, Hsd17b2, Cops9, Jade1, Mif, Enpep, Mrpl16, Rbm8a, Churc1, C2, Lyplal1, Xylb, Kmo, Dpys, Fbxw5, Degs1, Use1, Ndufs7, Bkgd, Pbld1, RGD1561181, Fn3k, Lgals8, Dgat2,
Macrod1, Rfc1, Cyp3a23-3a1, RGD1564906, Lamtor2, Cyp4f6, Cxcl12, Rab29, C9, Ak3, Gamt, Ugdh, Txnip, Ces1e, Psme1, Pecr, Crym, Reep6, Mpst, Thnsl2, Acp2, Zfp36l1
